Insm1 Deficiency mouse GSE46139 sample 299
Mus musculus, Enrichr library Gene Perturbations from GEO

Study: GSE46139
Set type: genes differentially expressed after knockdown, knockout, mutation or overexpression of the named gene
Resource: http://www.ncbi.nlm.nih.gov/geo/

Up-regulated or higher (297):
Anxa2, Igf2, Ech1, Rpl29, Pdlim3, Lmo4, Acot7, Pop4, Nfix, Pdpn, Tmem223, Gadd45g, Qars1, Higd2a, Msx1, Hsp90ab1, Stfa1, Fkbp8, Rgma, Dbx1, Mtcl1, Zmat4, Calml4, Hsd17b4, Reep1,
Fntb, Bag3, Ddit4l, Maged1, Rbms2, Eno1, Amfr, Polr2f, Dynlt2b, Selenow, Marcks, Lgals3, Trim8, Tmem68, Txnip, Insm1, Rpl27, Bri3, Emp1, Atp5mc3, Ctnna1, Rpl9, Zfp46, Cox8a, Rpl10,
Nrep, Fkbp4, Hyal2, Ubap2, Proser1, Sdk1, Septin2, Uqcrc2, Nrcam, Ppic, Col4a1, Tpbg, Nisch, Pycr2, Arglu1, Tmem256, Zfp362, Cyb5a, Cox14, Prr15, Smarca1, Pde1b, Rps2, Ezr, Rps14,
Gnai2, Tpm1, Ldha, St6gal1, Sparc, Dtx3, Rps16, Rpl39, Hey1, Ptprd, Tmbim6, Igsf9, Ednrb, Mif, Pkm, S100a8, Myl1, Rpl18, Rps19, Vcl, Pdgfa, Bdh2, Sulf1, Maged2, Parva,
Ctnnb1, Dennd2b, Pik3r1, Rps27, Eef1g, Sln, Stt3b, Atp5f1b, Rab15, Specc1l, Uqcr10, Slc40a1, Hsd17b10, Slc27a2, Ltbp3, Rnaset2b, Hnrnpl, Agrn, Fam114a2, Tmem9, Atxn2, Gak, Rpl35a, Zfas1, Lsm4,
Dync1i2, Cers2, Chrnb1, Gsta4, Pfkl, Midn, Grhl2, Npm3-ps1, Ntan1, Rpl3, Rtraf, Pskh1, Tead2, Gspt1, Msc, Gpc1, Hspa8, Plch2, Rps21, Peg3, Rps13, Nedd8, Psap, Aldh2, Rnf44,
Sall2, Ifitm2, Zyx, Fcgrt, Tcf4, Lamc1, Endod1, Cstb, Cenpb, Crip2, Triobp, Nxn, Adipor1, Sacm1l, Axl, Itprid2, Entpd4, Hint2, Flrt3, Aplp2, Rps12, Mmp14, Aldoc, Gpx1, Cul7,
Tnnt1, Rps6, Rps4x, Cyb5b, Ndufa13, Rplp1, Rnpepl1, Bnip3l, Slc5a7, Nfatc4, Timp2, Tcf7l1, Glo1, Tubb2b, Eml4, Ndrg1, Abhd14b, Reln, Rpl34, Rpl35, Igfbp5, Ldb1, Vat1l, Actc1, Garnl3,
Nfib, Mgp, Six1, Lrig3, Rpl23a, Ogt, Ppp1r9a, Ckb, Psmb3, Nras, Pigx, Sema4b, Cldn6, Crym, Arl6ip1, Dlk1, Fnbp1l, Ppp2ca, Ost4, Akr1a1, Fau, Nuak2, Il11ra1, Ppp1r3c, Manbal,
Grb10, Nck2, Klf5, Igfbp7, Hsd17b8, Csrp2, Epb41l3, Zfyve21, Cox5b, Kdm3a, Mt1, Rpl36a, Rps10, Gab1, Armh4, Cdkn1c, Use1, Arf1, Ets2, Styx, Snn, B3gat1, Arhgef19, Rpl12, Slc2a1,
Rpl22, Phactr4, Col4a2, Cldn4, Zfp608, F2r, Thsd7b, Cadps2, Nherf1, Acadm, Gm5796, Wbp1l, Gapdh, Slc20a2, Rps15, Zfp36l1, Myl6, Plekhb1, Prdx1, Ppp1r1a, Rpl37, Ext1, Dmrta2, Rab8b, Dctn6,
Mfap2, Trim28, Impdh2, Rps9, Robo1, Mrpl33, Ankmy2, Parm1, Tenm4, Ctnnal1, Maf1, Ndufa6, Siva1, Esrp1, Mycl, Hmgn3, Myh9, Pcbp2, Alad, Cdv3, Pttg1ip, Lamp2

Down-regulated or lower (303):
Pim3, Prelid3b, Nme1, Tpst1, Macroh2a1, Sesn1, Dad1, Bbs4, Atp6v1d, Vstm2l, Bex2, Tmsb4x, Ppm1e, Igsf1, Minar2, HIST1H2AP, Rxrg, Neurod4, Myt1, Syp, Gabarap, Prnp, H2bc4, Ddx25, D030056L22Rik,
Rap1b, Ccpg1, Mapk8ip2, Ahi1, Gh, Calm3, Ckmt1, Nalf1, Ndufa8, Gprasp1, Sv2a, Slc35b1, Gata2, Ffar4, Cct8, Tspan2, Ppp3r1, Atp2a1, Pfdn2, Pja2, Fam131a, Dbpht2, Cggbp1, Sptssa, Morf4l2,
Cmas, Atp1b1, Rtn1, Rps3, Fads1, Uqcc2, Hcfc1, H2ac10, Copb2, Prkacb, Gng10, Ebpl, Pomc, Trib2, Tmed10, Arl1, Mrps18c, Pld3, Cenpa, Gprin1, Acot13, Ndufs7, Ror2, Fth1, Jkamp,
Nfyc, Mapk8ip1, Dusp26, Cox6a1, Kif5c, Gnas, Elapor1, Rims3, Gdap1, Arl8a, Ppa1, Slc2a13, Pdia3, Ghrhr, Slc25a33, Edf1, Nudt10, Atp6v1b2, Glrx5, Armcx3, Rpl41, Atp6v1e1, Ndufs4, Dnajc6, Nap1l5,
H2ac12, Mtch1, H2ac20, Tshb, Snrpn, Tmem130, Erc2, Rap1gap2, Rogdi, Fxyd6, Dctn3, Ubl3, Pla2g12a, Rab3a, Man2a1, Nap1l4, Cartpt, Neurl1a, Tubb4b, Ppp1r11, Sorl1, Srp14, Socs2, Enpp2, Sec22b,
Itm2b, Tceal9, Rpl37a, Aatk, Sumo1, Ptma, Slc25a3, Mrps6, Retreg1, Whrn, Npm1, Armcx2, Ssr2, Ubb, Hdc, Timm8b, Sod2, Sec13, Mien1, Camk2n1, Cox6c, Cadps, Vamp4, Aplp1, Ubxn1,
Erp29, Nop58, Timm17a, Pcsk1n, Tmie, Gja1, Xist, Nudt11, Stxbp1, Ndufv3, Tax1bp1, Rab27a, Uqcrb, Rpn2, Tmem59, Atp5f1c, Chgb, H2ac22, Chchd10, Slc66a2, Anxa5, H2ac15, Ndufa1, Ccnd1, Ctsb,
Lrp11, Gnrhr, Psmb4, Plcl2, Sgk1, Ap3b2, Sult4a1, Prc1, Ccnd2, Tgm2, Fah, Scg2, Resp18, Rps7, H19, Rbx1, Psmc2, Cst3, Rangap1, Cibar2, Lrrc24, Arfgef3, Gnptg, Rbp4, Prkcz,
Magee1, Bex3, Klf9, Svop, Cbfb, Agap1, Bhlhb9, Ss18l2, N4bp2l1, Zfhx2, Atp5f1a, Cga, Fmo1, Mis18a, Usp33, Psat1, Syt11, Uqcr11, Psmc3ip, Cish, Ift20, Supt4b, Ddx39b, Ndufs6, Foxq1,
Ly6h, Ap1ar, Chchd1, Klhdc10, Bscl2, Cacna1h, Med28, Nnat, Krt90, Abhd16a, Sytl4, H2ac7, Selenok, Klhl7, Flywch2, Dgkk, Celsr3, Hacd3, Rps26, Bag1, Nr2f1, Chga, Scg3, Tab3, Eif4e3,
Supt6, Rps20, Chd5, Stmn1, Tuba1b, Hsp90b1, Dner, Scg5, Tmem50a, Sumo2, Dnajb9, Wbp2, Slc6a6, Erh, Tle4, Gnb2, Ostc, Cldn11, Slc25a5, Sdhaf4, Grcc10, Rpl36al, Ubc, Nptn, Dbp,
Syt4, Thyn1, Pnpla2, Arhgap44, H1f2, Vps28, Pou1f1, Stx1a, Cyb561, Serinc1, Nicol1, Tmx4, Krtcap2, Nme3, Vbp1, Golm1, Htatsf1, Paip2, Mrpl53, Uchl1, Tango2, Gap43, Trappc2l, Cox17, Atp5mc1,
Ssr4, Atp6v0b, Cntn1
